LJP005 HCC515 24H-NVP-BEZ235-10
Homo sapiens, Enrichr library LINCS L1000 Chem Pert

Set type: genes differentially expressed after treatment with a drug or compound
Resource: https://clue.io/

Up-regulated or higher (120):
- NEAT1 (nuclear paraspeckle assembly transcript 1)
- FARP1 (FERM, ARH/RhoGEF and pleckstrin domain protein 1)
- RGS10 (regulator of G protein signaling 10)
- SULT1A1 (sulfotransferase family 1A member 1)
- PDGFC (platelet derived growth factor C)
- CAMLG (calcium modulating ligand)
- GNPDA1 (glucosamine-6-phosphate deaminase 1)
- FOXO3 (forkhead box O3)
- IER5 (immediate early response 5)
- CXCR4 (C-X-C motif chemokine receptor 4)
- GOLGA8H (golgin A8 family member H)
- GUSBP11 (GUSB pseudogene 11)
- GLUL (glutamate-ammonia ligase)
- KLF6 (KLF transcription factor 6)
- SPRED2 (sprouty related EVH1 domain containing 2)
- STX1A (syntaxin 1A)
- PARP6 (poly(ADP-ribose) polymerase family member 6)
- CD9 (CD9 molecule)
- SLC31A2 (solute carrier family 31 member 2)
- HBP1 (HMG-box transcription factor 1)
- ATP6AP1 (ATPase H+ transporting accessory protein 1)
- MME (membrane metalloendopeptidase)
- ORAI3 (ORAI calcium release-activated calcium modulator 3)
- SNHG32 (small nucleolar RNA host gene 32)
- TSPAN4 (tetraspanin 4)
- CRIP1 (cysteine rich protein 1)
- INSR (insulin receptor)
- ATF4 (activating transcription factor 4)
- NEU1 (neuraminidase 1)
- POLR1D (RNA polymerase I and III subunit D)
- TCTA (T cell leukemia translocation altered)
- CYB5R1 (cytochrome b5 reductase 1)
- LETMD1 (LETM1 domain containing 1)
- TP53I3 (tumor protein p53 inducible protein 3)
- GPR137B (G protein-coupled receptor 137B)
- POLD4 (DNA polymerase delta 4, accessory subunit)
- ISG20 (interferon stimulated exonuclease gene 20)
- IRS2 (insulin receptor substrate 2)
- ZNF277 (zinc finger protein 277)
- SULT1C2 (sulfotransferase family 1C member 2)
- F13A1 (coagulation factor XIII A chain)
- SQOR (sulfide quinone oxidoreductase)
- TOMM20 (translocase of outer mitochondrial membrane 20)
- LAMP2 (lysosome associated membrane protein 2)
- UBXN1 (UBX domain protein 1)
- CDKN1C (cyclin dependent kinase inhibitor 1C)
- KLHL24 (kelch like family member 24)
- TACC2 (transforming acidic coiled-coil containing protein 2)
- GPX4 (glutathione peroxidase 4)
- TFPI (tissue factor pathway inhibitor)
- ETHE1 (ETHE1 persulfide dioxygenase)
- KYNU (kynureninase)
- AMDHD2 (amidohydrolase domain containing 2)
- HMOX1 (heme oxygenase 1)
- CST1 (cystatin SN)
- DDIT3 (DNA damage inducible transcript 3)
- RAB9A (RAB9A, member RAS oncogene family)
- LXN (latexin)
- HDAC5 (histone deacetylase 5)
- NT5C2 (5'-nucleotidase, cytosolic II)
- H1-2 (H1.2 linker histone, cluster member)
- CCNG2 (cyclin G2)
- ENPP2 (ectonucleotide pyrophosphatase/phosphodiesterase 2)
- ZSCAN18 (zinc finger and SCAN domain containing 18)
- EIF4B (eukaryotic translation initiation factor 4B)
- CAST (calpastatin)
- CA12 (carbonic anhydrase 12)
- MAFF (MAF bZIP transcription factor F)
- RELB (RELB proto-oncogene, NF-kB subunit)
- TPP1 (tripeptidyl peptidase 1)
- S100P (S100 calcium binding protein P)
- IDS (iduronate 2-sulfatase)
- GRN (granulin precursor)
- UCHL1 (ubiquitin C-terminal hydrolase L1)
- LGALS3 (galectin 3)
- RAP1GAP (RAP1 GTPase activating protein)
- AKAP13 (A-kinase anchoring protein 13)
- ZNF185 (zinc finger protein 185 with LIM domain)
- GNS (glucosamine (N-acetyl)-6-sulfatase)
- MAOA (monoamine oxidase A)
- LAMP1 (lysosome associated membrane protein 1)
- RRAGD (Ras related GTP binding D)
- FTH1 (ferritin heavy chain 1)
- SLC16A6 (solute carrier family 16 member 6)
- GMPR2 (guanosine monophosphate reductase 2)
- MAP1LC3B (microtubule associated protein 1 light chain 3 beta)
- STC1 (stanniocalcin 1)
- VAT1 (vesicle amine transport 1)
- NPC2 (NPC intracellular cholesterol transporter 2)
- CFD (complement factor D)
- MXI1 (MAX interactor 1, dimerization protein)
- PDK4 (pyruvate dehydrogenase kinase 4)
- NCK1 (NCK adaptor protein 1)
- NMRK1 (nicotinamide riboside kinase 1)
- DALRD3 (DALR anticodon binding domain containing 3)
- QARS
- FZD2 (frizzled class receptor 2)
- SLC67A1 (solute carrier family 67 member 1)
- HTATIP2 (HIV-1 Tat interactive protein 2)
- PPL (periplakin)
- FXR1 (FMR1 autosomal homolog 1)
- SLC7A11 (solute carrier family 7 member 11)
- GADD45A (growth arrest and DNA damage inducible alpha)
- IGBP1 (immunoglobulin binding protein 1)
- TSC22D3 (TSC22 domain family member 3)
- H2AC6 (H2A clustered histone 6)
- PERP (p53 apoptosis effector related to PMP22)
- FOXN3 (forkhead box N3)
- OGA (O-GlcNAcase)
- NUPR1 (nuclear protein 1, transcriptional regulator)
- PLXND1 (plexin D1)
- WWOX (WW domain containing oxidoreductase)
- PIK3IP1 (phosphoinositide-3-kinase interacting protein 1)
- GPNMB (glycoprotein nmb)
- CLC (Charcot-Leyden crystal galectin)
- SELENOP (selenoprotein P)
- ZFAND1 (zinc finger AN1-type containing 1)
- UBE2B (ubiquitin conjugating enzyme E2 B)
- GAA (alpha glucosidase)
- SAT1 (spermidine/spermine N1-acetyltransferase 1)

Down-regulated or lower (92):
BCHE, PCNA, TYMS, TMEM109, SRSF6, MAK16, NLRP2, LMNB1, ALDH1A2, AK4, RRM2, CDC25A, FEN1, TK1, RBP4, VRK1, FABP5, PYCR1, CEACAM1, NOLC1, PGAM1, SLCO1B3, MYCBP, MLLT11, P4HA1,
TMEM97, LUM, SERPINA3, GBP1, CXCL1, LGALS3BP, TUBG1, MACF1, KCTD12, G0S2, PPARG, ELAVL1, ICMT, RCAN1, MCM6, SRM, GINS2, CCND2, SRSF1, CCL2, PCLAF, NAT1, MEIS2, ID1, EIF5A,
MCM10, SERPINE2, CDK1, ZWINT, PAICS, SPARC, SLC39A14, BOP1, CYB5A, SLC5A6, GINS1, WDR3, WDR12, SRSF7, SKP2, ITM2A, HPRT1, ATP1B1, POLE2, RGS2, DDIT4, PSMD14, IGFBP3, MCM4, DTL,
ACLY, PCK1, RRP15, TSPAN13, GAL, HNRNPAB, CCNA2, ALDH1A3, CDC6, MCM5, SLC16A1, MCM3, CNN3, PLOD2, TNC, CTPS1, NME1
